Gene list: Elucidate Function Rorc Rorgamma GSE74981 8
Species: Homo sapiens
Database: Enrichr library RNAseq Automatic GEO Signatures Human
Study: GSE74981
Set type: genes differentially expressed between conditions of a GEO RNA-seq study

Up-regulated or higher (250):
ABCA12 ABCC11 ABHD14B ACADVL ACAT1 ACBD3 ACOT2 ACSL1 ADAMTS15 ADD3 ADGRG1 ADIRF AGPAT1 AGRN AHNAK2 AKAP10 ALDH2 ALDH3A2 ALDOC ARHGAP15 ARHGEF18 ARHGEF2 ATAD1 BAG6 BCAM
BKGD BNIPL BST2 BTBD6 C8orf82 CA8 CADM1 CAPG CAPN2 CD46 CD82 CDCP1 CHMP2A CKB CLDN3 CLDN7 CLIC3 CLU CNN2 CNOT12 CNP COASY CPAMD8 CPD CRABP2
CRACR2B CRAT CSTF2T CTDSPL CXADR CXCL12 CYP1B1 DDIT3 DGKZ DLG5 DMPK DPP7 ECI2 EDN1 EFHD1 EHBP1L1 EHF EHHADH EIF2S3 EIF4A2 ELF5 ELL3 ELMO3 ENAH EPHX1
EPS8L1 ETFDH EVPL FGFR2 FHL2 FXR1 GGPS1 GGT6 GLUL GM2A GNB4 GOLM1 GOT1 GPS2 GPX4 GRB10 GSDMD GSN GTPBP2 HDAC11 HDAC5 HELZ2 HLA-B HMOX1 HSD17B8
IER3 IFITM2 IGFBP5 IL17RC IL6ST IMPDH2 INTS1 IRF2BP2 IRF6 ISYNA1 JUP KAZALD1 KCNE4 LAMB1 LAMB2 LDB1 LDHD LGALS1 LGALS3BP LIMA1 LIMK2 LRIG1 LRRC37A4P LRSAM1 LTBP1
LURAP1L LZTS2 MAGED1 MAGED2 MAPK13 MARCHF8 MARS1 MDK MEX3A MFN1 MGP MKNK2 MT-ND3 MX1 MYBL1 MYO1C NBL1 NDUFB5 NDUFS2 NECAB3 NECTIN4 NEK2 NEK9 NFATC4 NIPAL3
NLRP2 NME3 NNT NOL3 NPEPPS NTN1 NUPR1 OBSCN OLFML3 OPTN ORAI3 OSBPL5 OSGIN1 PALLD PAPSS2 PARP10 PBX2 PBXIP1 PDCD4 PEX6 PFKFB3 PGCKA1 PGR PIP4K2B PITX1
PLCE1 PLEC PLP2 POLR2H PPP2R5A PRKAG1 PTGR1 PTK6 PTK7 PXMP4 QARS QPRT RAB11FIP4 RBCK1 RBM24 RCN1 RDX REEP6 RIC8A RIT1 RNF167 RNF187 RPS6KC1 SAT1 SCNN1A
SDHC SEC24C SELENOP SERPINA1 SIDT2 SLC16A3 SLC7A5 SMCR8 SNAP47 SNCG SORL1 SPINT1 SPTBN2 ST6GAL1 STAT3 STAT6 SULF1 SUOX SYCP2 TAP1 TBL1XR1 TENM3 TGFBR3 TIMM8B TIMP2
TJP3 TLCD2 TM7SF2 TMC6 TMEM25 TMT1A TNFAIP1 TNS2 TP53I3 TRIB3 TRIM16L TRPS1 TSNAX TTC39A UBE2L6 UNC13D VAT1 VAV3 VWA1 WARS1 WASHC2C WBP1L WDR26 WIPI1 ZSWIM8

Down-regulated or lower (250):
ABCG1, ADGRV1, AKAP11, ALMS1, AMIGO2, AP4B1, AP4E1, APBB2, APPBP2, ARHGAP10, ARL5B, ARPP19, ATAD2, ATP11C, ATP1A1, ATP9A, ATXN7, BCAS2, BCAS3, BCL2, BLM, BMP7, BOD1, BRCA2, BRIP1,
C6orf141, CASP8AP2, CBFB, CBX6, CCDC170, CCND1, CD164, CD47, CENPI, CEP15, CHD6, CHST15, CLSPN, CLSTN2, COL12A1, COL18A1, COX6C, CPAP, CSDE1, CTPS1, DCLRE1B, DCP2, DCTPP1, DENND1B, DGKE,
DGKH, DHRS2, DHX15, DKK1, DNAJC12, DNAJC15, DOCK5, E2F6, EDEM1, EEIG2, EFR3B, ELF1, ELK4, EPB41L5, EVL, FAM234B, FANCA, FANCD2, FANCI, FAT1, FEN1, FLNA, FREM2, FUT8, GAN,
GINS1, GNA13, GPD2, GTF3A, H1-5, H2AC19, H3C13, H3C14, H3C15, H4C14, HEATR6, HELLS, HELZ, HIPK1, HMGB1, HMGN1, HNRNPAB, HSPH1, HTATSF1, IDS, IFITM3, IGSF3, IRAK1, ISOC1, KCTD3,
KMT2C, KRT18, KRT8, KYNU, LAMP2, LEO1, LONRF2, LRP8, MAN1A2, MAP3K2, MASTL, MBNL3, MCM10, MCM3, MCM6, MCM7, MDN1, MED13, METRN, MMP16, MMS22L, MPHOSPH8, MSH2, MSI2, MYB,
MYC, MYL12A, MYL12B, MYO1B, MYO5C, N4BP3, NAA16, NAPG, NASP, NBPF26, NCAPG2, NCOA3, NEO1, NPY1R, NRAS, NUP205, OBSL1, OGFRL1, OSBPL8, OTULIN, PARD6B, PARP4, PCNA, PCSK6, PDZK1,
PFDN4, PFN2, PHACTR2, PHIP, PHLPP2, PHTF1, PIK3R1, PKIB, PKM, PLCG1, PLK2, PLXDC2, PMEPA1, POLA2, POLQ, PPM1D, PRMT6, PRR11, PRSS23, PSMD6, RAD51C, RAP2C, RBFA, RET, REV3L,
RFC3, RHOBTB3, RNF43, RP11-382A20.3, RP11-673C5.1, RPS6KB1, RSBN1, SACS, SCAF11, SEC22B, SERINC5, SF3B3, SFXN1, SH3BGRL2, SIKE1, SKA2, SKA3, SLC12A2, SLC19A2, SLC25A24, SLC2A1, SLC38A1, SLC39A6, SLC39A8, SLC7A2,
SLC9A7, SMCHD1, SPOPL, SPTSSB, SQLE, STC1, STK26, SULF2, SYDE2, SYNCRIP, SYTL2, SYTL5, TBC1D9, TBC1D9B, TBX2, TET2, TEX2, TFF1, THBS1, THOC7, TMEM64, TMOD3, TMTC1, TNFRSF12A, TPM4,
TRIM33, TRIM37, TRMT2B, TRPM7, TSEN54, TSKU, TTF2, TUBD1, UBE2I, UBL3, USP12, USP32, USP6, USP8, VANGL1, VBP1, VMP1, VPS13B, WDR77, XPO4, XRCC2, YWHAZ, ZC3H13, ZDHHC20, ZMYND8
